RPL37A
Homo sapiens, Harmonizome dataset CM4AI KOLF21J CRISPRi Gene Perturbation Atlas

ribosomal protein L37a. Ribosomes, the organelles that catalyze protein synthesis, consist of a small 40S subunit and a large 60S subunit. Together these subunits are composed of 4 RNA species and approximately 80 structurally distinct proteins. This gene encodes a ribosomal protein that is a component of the 60S subunit. The protein belongs to the L37AE family of ribosomal proteins. It is located in the cytoplasm. The protein contains a C4-type zinc finger-like domain. As is typical for genes encoding ribosomal proteins, there are multiple processed pseudogenes of this gene dispersed through the genome. [provided by RefSeq, Jul 2008] (NCBI Entrez Gene Database, 6168)

Set type: gene perturbation
Association: gene-gene perturbation associations by differential expression of gene A following perturbation of gene B
Measurement: gene expression by RNA-seq

Increased expression (500):
ZBTB8B, RFESD, ACSF2, USP43, INAFM1, ALG12, C8orf82, BTN3A2, SH2D7, RASIP1, ABCG2, ARHGEF37, INPP5K, FBXO24, FRMPD3, ARHGAP6, CRLF1, DKK3, OR52A1, GPR139, NPIPB4, SLC9B1, KLRB1, HELZ2, ZNF350,
MLXIP, DCAF4, NIPAL2, IQGAP3, DDIT4L, SLC35E4, TRMT10A, BAALC, SELENBP1, CYGB, INCA1, SULT1A2, SRSF8, PAG1, CLBA1, CHD3, CCDC81, RPRM, TGFBRAP1, AXIN2, ATP23, CA7, WRAP73, ARMH1, SCARA3,
SARDH, LEMD1, INKA1, ARRDC4, LRRC27, SOX6, CHRM2, PAPPA2, ELK3, SAXO4, CHD1L, EEF1AKMT4, DYRK2, TAS2R4, JAG2, ABCC6, ARHGDIG, BNIPL, PROKR2, ADAMTS5, SORT1, CFAP74, INHBE, SOX7, ZNF17,
ZNF284, RNF14, PDE6C, KDM3A, GRHL1, C7orf25, ZNF583, SLC5A8, FGD3, GOLGA5, FSIP1, ABCC8, SLC26A4, CCT6B, HECTD3, KDM6B, LBH, BCL7B, EFNA3, NUDT8, SLC16A8, ARHGAP30, ARHGAP33, DDR2, FBXO8,
MYOM1, SLC3A1, GMFG, ATF5, SLC2A11, ABCG4, SLC25A20, CA3, RAPSN, ZNF792, MTHFD1L, DCDC1, DCDC2, CRB3, FGL2, KHNYN, CA12, PPP1R9B, LACC1, CYTIP, SEZ6, DYRK1B, SLC46A1, UGT1A8, ADAMTS15,
CDKN2D, TMEM191C, FAM131B, COLGALT2, DUSP10, HGF, PKP3, PKP1, NDST2, GFRA2, ADHFE1, SMTNL1, ZNF227, HTRA2, UNC5CL, SPIB, ADGRG5, TRPC5, MYH3, PNLIPRP1, RIPK4, CAPN3, CLDN15, ACTA2, GLP1R,
SMTNL2, TMEM196, ACSL1, TFF3, TMPRSS4, APOBEC3D, NOMO2, TBC1D30, PKD2L2, DNAAF1, BCAN, LAT, GPX2, ZFTRAF1, DEUP1, H4C9, H4C13, H3C12, H3C11, H3C10, H4C4, LINC02798, SYT15B, RPS21-DT, TMEM121B,
SPACA9, HPS6, PSPN, ACAP3, SLC7A10, MINDY1, TTLL13, SEPTIN4, CFAP410, TRMO, H4C1, FAAP24, KRABD3, MAP6D1, FAM3D, BIK, TSGA10IP, PRADC1, COL6A6, CATSPER2, TMEM231, HCN3, HCN4, ACP2, GGACT,
PRKCD, SNX21, LGALS7B, DPF1, KRTDAP, ERAS, MICAL2, ACOT8, GABRB2, OAS3, SLC16A5, IFIT2, TMIE, SLC25A14, CCDC92, CENPB, SLC35A2, ASIC1, MMD2, CNGA4, FAM107A, MROH5, HSH2D, PRDM7, TBC1D9,
ABO, BCO2, TMEM114, PABPC1L2A, GDF15, EID3, AMY2B, COG1, C1QL1, C1QTNF6, PRR14, SLC12A1, GLI4, ST3GAL1, CASKIN2, KCND1, SPATA1, EFCAB9, NLRC3, TUBA8, RNF112, RAB40A, SOWAHD, CLC, SRRM5,
TSNAXIP1, KLHDC9, HCRT, DAPK2, SLC6A17, HPD, SCX, INHA, TMEM62, ZNF624, TAGLN3, ESYT3, FAM50B, PHYHIP, SH3BGR, ACRV1, TMEM54, MCF2, KANK4, MAPK13, PICK1, FAM53A, ARMCX4, PNMT, APOL4,
NOS3, ZKSCAN3, CLK4, ITGBL1, DNAJC12, PCDHGB6, RAI1, COL28A1, NEK5, CAV3, PHOSPHO1, HHIP, PKLR, TESK1, CPEB2, ZNF383, NBPF26, CALY, RIBC2, RAB27B, TRIM3, CCNI2, SH2D1B, C16orf46, FAT2,
WIF1, ADGRL2, DLEC1, EVI2B, SLC17A7, LIF, FBXO15, NKAIN4, GBX2, SAMSN1, HFE, RASA4, GNMT, TYMP, MUC19, RASGRP4, C19orf44, TECPR1, APBB1IP, VARS2, CAGE1, SARM1, CBX4, HTR1E, THNSL1,
EFHD1, NFKBIE, TP63, CYP4X1, AGAP5, CEL, BEAN1, ILDR1, TEX11, WBP2, SEC14L5, HTR1A, CD82, FAM181B, GALR3, ZNF768, CHTF8, AFP, PGBD4, VPREB3, LGALS3, SSPN, LCA5L, STAG1, PTGS1,
SLFN5, PASD1, CEP126, CORIN, NRG2, CAPS, RSPH1, NPR2, TMC1, FAM110D, ITIH4, NBEAL2, IL18R1, PNLDC1, STK31, PLXNA3, TCEAL1, TIE1, CAND2, RAMP1, ATP2A1, NKD2, LXN, LTBR, FBRS,
TWIST2, ACOT12, SLC8A3, PLK2, VPS37D, OR2H2, KIF24, ADAM28, ZC3HAV1L, ZFYVE19, IFI6, PRSS36, CHP2, AOX1, KCNIP3, FES, DGAT1, DNAJB2, PRIMA1, RPS6KL1, SYNDIG1L, GMIP, PLK3, LGR6, SETD1B,
AGFG2, ATG16L1, FLNC, POPDC3, CEACAM21, RASGRF1, OR51T1, ICAM1, GPATCH3, C2CD2L, GALNT4, TSPAN4, IL20RB, SARNP, LRP8, SEMA6A, SYT13, EFCAB11, ANKH, ERGIC1, TXN2, SLC4A7, PRPF31, PCBD1, TMEM154,
STAT2, SCAND3, USP24, INSR, PABPC1, LYPD6B, IMP4, NCAPH2, CR1L, E2F1, TNXB, ABHD8, BCL10, ARID2, NFKBIA, DGCR6L, CRAT, FGF1, TSC22D2, PCBP3, ANKS1A, SLC44A1, PIPOX, UGGT1, LEPROT,
MACO1, MAP1LC3A, AKAP7, DMAC2L, DET1, IL1RAPL1, CEP350, PAK4, ADGRV1, NTM, TBC1D32, GEMIN6, FMR1, PCNX4, BABAM2, TRMT61B, SPDYE1, MAP1LC3B2, SPATA32, ZNHIT2, ELF3, MANSC1, WDR13, CCNP, KDM8,
APOBEC2, WDR47, CTSK, HID1, ARAF, EIF4EBP3, ZNF34, SMAD9, TRIM8, CXCL6, DCDC2C, KIFAP3, POFUT3, PLEKHA3, NOL7, YES1, LAMTOR4, NBEA, NME3, ZNF638, RXYLT1, RAB3GAP1, SLX4IP, CREB3L2, FBXO3

Decreased expression (294):
SLC9A8, HDHD5, TSEN54, ZBTB37, RASA3, ALG3, ZNF552, MAP7D1, PCTP, GPR141, FBXL19, BCAP29, GAP43, RINT1, POGLUT1, CHRNE, DKKL1, IQCH, GLS2, CLK3, TIRAP, SLC35G1, NANOS1, CXXC4, HAGHL,
DVL2, ZNF787, JUND, PIGQ, EIF5A2, NOL6, ACTR8, VSIG10L, RASSF4, RASSF2, SERHL2, ZNF266, BSPRY, TEN1, CCDC39, FZD4, PLEKHB1, SCN5A, GABRG3, KIAA0319, C11orf68, ARL10, ARL16, FOXO3B, NAGLU,
SNAPC4, ZNF528, GALNS, SYT9, TRIM62, H3C7, GIN1, IL27RA, ELOVL4, FOXP4, HSD11B1L, ERCC6, FLRT1, AGAP9, FTCDNL1, P2RX4, TRIM66, CPEB1, MAPK3, H4C8, H2AC16, SPSB2, PLBD2, UBE4B, CHST12,
UTP4, C1orf21, VPS72, ZNF623, SDF2, QRSL1, ETHE1, ADCY5, ZBTB8A, UBE2V2, TPM1, YIF1B, VEPH1, NTAN1, TMEM263, DERA, PPRC1, OTUD7A, SLC25A29, KIAA1191, ZNF317, ARMCX1, POLR3A, UQCRH, ZNF732,
RAB7A, ABL2, TMOD3, KIF1B, CDK5RAP1, LRRC28, HIF1A, GOLGA3, FEZ1, RNASET2, SPTBN2, DDX56, GALNT14, MYO3A, NCSTN, METRNL, ZNF821, ZNF75D, CSRP2, EFCAB14, DMD, SLC45A4, ARID1A, DCUN1D4, JPT2,
SCAF4, TSNAX, CEP76, DRC11, HEY2, ZBTB39, KRABD4, DMWD, AS3MT, U2AF1L4, THOP1, ZNFX1, ZC3H12C, C6orf62, BAG4, RNF168, NPC1, ITGAE, LARS1, ATG4D, HS2ST1, SERPINB9, MAST1, ATIC, ARL15,
USPL1, MORC3, PLA2G12A, ERBB2, KNTC1, HNRNPF, ARHGEF17, VRK3, RABEP2, PRLR, TDRD5, C8orf58, RASGRP1, IMPA1, CASP2, RINL, CHST4, BCL2L2, ZHX3, CATSPERB, PDE4D, ADAMTS13, CENPL, FCHSD1, UQCC6,
HARS1, WHR1, TOR2A, MTHFR, LRIG3, PGGT1B, CENPT, DUSP11, SREBF1, SGPP1, ABAT, TMEM132A, MAP9, ATOSA, PGGHG, GSS, MYO1F, NUDT12, TCEANC2, INPP5E, INTS11, PEX3, RNGTT, DISC1, PPT1,
C2CD5, FXN, DYNLL2, CHCHD2, PSMD12, CFAP20DC, MIS18A, GSTO1, COPB1, TOR1AIP2, NOTCH2, UBC, SGCB, CEBPG, CIC, IFNGR1, ANKRD35, SLC27A3, MPPED2, PLEKHG2, TEX264, MNMIP1, CORO7, GRIP2, ELOC,
CSTF2, LGALS8, ASCC2, ERCC1, STK16, CCDC85A, NEXN, TBC1D10A, SLC25A51, SCRN3, THAP5, ANGPT2, AGMAT, SACK1E, EPS15, TRAIP, TMEM67, DHODH, TFR2, EEF1AKMT1, TAF1C, KREMEN1, USH2A, GAL3ST3, ZBTB14,
TAPT1, KANK2, DDI2, DERL1, PCLO, CHMP3, KYAT3, GNAI3, IFT74, CCN1, SAAL1, GNPNAT1, PEX14, MSANTD7, CEP15, RTL6, EHD1, DCHS1, NHSL3, PABPC5, FERMT1, GUCA1A, PLEKHG3, BSN, NFKBIL1,
SPATA33, DOK4, TP53I13, BRF1, UNC119B, MISO1, DDRGK1, CC2D1A, ACTN3, ARHGAP4, BROX, KANSL2, MTIF2, STIM2, CCP110, FBXO28, CCDC77, LIN7C, RRM2B
